# JAK2_mutant_40_GSE11003

Organism: Homo sapiens
Source: Enrichr library Kinase Perturbations from GEO
Set type: genes differentially expressed after knockdown, knockout, mutation or overexpression of the named gene
Resource: http://www.ncbi.nlm.nih.gov/geo/

Up-regulated or higher (300):
ACER3, ACLY, ADAMTS9, ADGRG4, AFAP1-AS1, ALDOB, AMOT, ANAPC10, ANKRD42, AP5S1, APOBEC2, APPL1, ARHGEF19, ATP1B1, ATP23, ATP6V0D2, B3GALNT2, B3GNT1, B3GNT4, BCL2L11, BIK, BMPER, BTBD8, BTNL9, BTRC,
C16orf95, C21orf91, CA6, CA9, CAMK2D, CAMLG, CASZ1, CCDC71, CCDC71L, CCL1, CCNB3, CD40LG, CD44, CDK10, CERK, CES5A, CHRM3, CHRNA3, CISH, CITED2, CLDN6, CNMD, CNTNAP2, COQ9, CRTC3,
CSMD1, CSNK1G1, CSNK1G3, CYB5D2, CYGB, CYP20A1, DAAM1, DAPK1, DBP, DDI1, DDI2, DGKE, DHCR24, DIPK2B, DLL1, DMRT3, DNAI7, DPP9, DUSP3, E2F1, ECT2, EEIG2, EGF, ELAVL4, ELF4,
ENTPD4, EPB41L1, ERLIN2, ERMAP, EXD3, EXO1, FAM124A, FAM174A, FAM86B3P, FAM9C, FASN, FBF1, FBLN2, FBXL9P, FCRL4, FGF18, FGF19, FHL5, FILIP1, FKBP1B, FLJ38773, FMOD, FSTL3, FUNDC2, FUT3,
FUT9, GABRA3, GALE, GAPDHP62, GBGT1, GHR, GIT1, GK2, GLTPD2, GM2A, GNAI1, GPR4, GPRC5B, GRAP, GSTCD, GSTM1, GTF2IRD1, HEATR1, HLA-DPB2, HOXC8, HUWE1, ICE2, IGHV3-48, IKBKE, IL1R1,
IMPA1, ITIH5, IZUMO4, JMJD4, KCNE2, KCNH6, KCNJ9, KCNK10, KHDRBS3, KIAA0485, KNDC1, KSR2, L3MBTL1, LAMA4, LAMB1, LARP1B, LDB3, LHFPL6, LIMCH1, LIMD2, LINC00515, LINC00849, LINC01350, LMBRD2, LNX2,
LOC100129312, LOC100506639, LOC101928837, LOC101929147, LOC283788, LOC284837, LPO, LRRC27, LSM11, LY6K, LYSMD4, MAGOHB, MAN1A2, MAPRE2, MARCHF5, MAST4, MFSD6, MGC39584, MKNK1, MMGT1, MMP10, MPP1, MSN, MTOR, MUC2,
MUSK, MYL2, NDUFV2, NECTIN4, NEK1, NETO2, NPC1L1, NR2C2AP, NUP188, NUSAP1, OBSCN, OTUD7B, PARG, PAX7, PBX3, PCDH1, PCK1, PCYT1A, PDLIM1, PGR, PHF19, PHF6, PIP4K2C, PIR, PLCZ1,
PLEKHS1, PLPP1, PLPPR4, PNMA2, POMZP3, PPP1R37, PRDM4, PRKAA2, PRTG, PSCA, PTPRF, PXDN, RARS2, RBMS1, RBMXL1, RBPMS, REEP1, REM1, RESP18, RHOU, RIBC1, RNF10, RNF14, RNF38, RNF8,
SAG, SCFD2, SCN4B, SELENON, SH2D4A, SHBG, SHE, SHMT1, SIRPD, SLAMF8, SLC10A1, SLC22A4, SLC23A1, SLC27A6, SLC28A3, SLC38A6, SLC46A1, SLC51A, SLC6A17, SLC6A5, SNHG17, SNX18, SNX3, SOCS7, SP3,
SPR, SRARP, SREBF1, SREK1IP1, SSR1, SSTR2, STAC3, STIM1, SUSD6, SVEP1, TAFA1, TFDP2, THADA, THSD7B, TKFC, TMEM80, TMTC4, TNNI3K, TNP2, TP63, TPTE2, TRAF3IP2, TRMT10A, TSHZ2, TTC16,
TTC33, TTTY14, TUSC3, UACA, UBFD1, UBTD2, UGCG, UHRF1, ULBP2, UTP25, VAT1, VCF2, VDAC1, WDR5, WDSUB1, WRNIP1, ZBTB8A, ZDHHC21, ZDHHC23, ZFP36L1, ZIM3, ZNF282, ZNF346, ZNF618, ZNF621

Down-regulated or lower (300):
CXCL16, AFP, TRAM1L1, CDS1, CBY1, SLC7A11, SLC26A1, CPNE6, ERC2, C22orf23, SPANXA1, PURG, LRRC45, OIP5, TSPAN18, ZNF382, POMC, ZNF593, DYNC2H1, LIFR, CEP15, H2AC6, TRIM7, FAM229B, CPN1,
TMEM135, FMO3, ALCAM, PLEKHA5, ACTBL2, VESTAR, UBAP2L, LHFPL3-AS2, ZNF503-AS1, IFNW1, ACSM5, CRIPTO, SCG2, ARRDC1, XPNPEP3, ZNF414, TAB1, TMEM105, CLDN10, USP40, CEACAM7, C1orf167, CA5B, PDE6H, SH3D19,
MINK1, RCC1, GPRC5A, BTN2A2, TRPC1, MACC1, MYL7, HECTD2, ZFP14, LSR, TRPM3, PKD2L2, CPT1B, THOC2, LOC101928521, CNDP2, SLC24A1, CIITA, JPH3, PNPLA7, ETV5, RUVBL1, FGFR2, DGKI, UCP3,
CENPI, NR0B2, USE1, CYP3A5, PRLH, PKHD1, CCNT1, SPAG8, PCDH15, TRPV6, PRRC2B, SLAMF9, GFRA2, EXTL2, PLA2G2F, ANOS1, LOC644450, KLC4, LINC00844, ERAS, CA5BP1, KLK15, GOT1, GRK4, SIRT4,
TRIL, MISFA, PCDHA5, ZBED8, SH3PXD2A, CRYGD, ELAPOR2, MOV10L1, ANKRD30B, KICS2, CCDC57, TSTD3P, KSR1, NMD3, USF2, CLHC1, OR8H1, TSPAN6, OXGR1, EFCAB10, TEX261, COL4A6, KLRC1, MFN1, LINC00598,
PTGER4P2-CDK2AP2P2, PRICKLE4, NDP, OLMALINC, RBM26, NEURL3, GCG, ACO1, ACSL6, MYH11, TOP3B, NUTM1, CFI, EML1, TSSK4, ACTA1, ITPK1, RASGEF1B, CCDC54, ODAD2, LRP2BP, VTN, ZNF544, OTOGL, ADCY1,
WDR90, PCDHB1, DST, INPP5F, PPP1R3A, LOC440040, TTPAL, MYBBP1A, VSIG1, CTSW, NTN5, SLC1A7, LRRC61, ASPHD1, HRH3, DPP10, WWC2, CAV3, CCIN, GNA11, NR1H4, CDH16, PDLIM3, ZER1, CTRL,
MED26, SLC13A4, HPDL, SLC23A3, TMX2, KNL1, ABL2, TSPYL6, MS4A15, ADORA3, FMNL3, HTRA1, APC, FAM106A, GNG7, LINC00307, ACP7, MOSMO, CD276, FAM95B1, GOSR1, INTS4, LINC00328, YWHAH-AS1, PWWP3B,
ROBO4, UBXN10, MACROD2, SACK1E, ATP6AP1L, RFLNA, CARD14, GLYR1, TPI1, NXNL2, PEX6, LOC100996385, PRSS2, BRSK2, ALKBH5, XG, NCAM2, CRACR2A, LARGE1, RBM26-AS1, NUFIP1, POLM, LRFN2, MATN3, PXT1,
TSPYL2, DCN, ZBTB40, SORCS2, SEMA4G, MDM2, SIX2, CGA, ZNF546, VGLL3, TENM3, ZNF653, GGCX, RRP36, UBXN11, AGBL2, MET, HIPK1-AS1, TRIM49, MYOF, NADSYN1, MMP16, GPR32, TES, DYNLT5,
KCNJ10, XAB2, FBXL20, FNDC8, GYS2, CPT1A, SLC25A51P1, GLDN, CDC42SE1, GPAA1, HELLS, PLA2G4C, PCED1A, PAXBP1-AS1, PC, BMP4, LINC00919, USP21, LOC389033, ITIH4, PARPBP, COXFA4L2, AK4, ADAMTS16, LINC02900,
CPA6, XPR1, RGS17, MCF2L, LOC100289361, CASC15, FABP2, SIL1, LOC254896, DSP, HES2, DDIAS, PNMA8B, HSD17B1, CENPT, TRIM10, ZSCAN25, CEP128, TTC28, H6PD, HDAC5, FGD2, SOAT2, GRK2, PMS2P1

Study: GSE11003
